Gene set: GSE152441,GSE152442 0 V 3 FOLIC ACID HUMAN
Species: Homo sapiens
Database: Enrichr library RummaGEO DrugPerturbations 2025
Study: GSE152441, GSE152442
Set type: genes differentially expressed after treatment with a drug or compound
Resource: https://rummageo.com/

Up-regulated or higher (682):
ZNF671, ZCCHC2, LRP6, GIMAP6, CMTR1, WDFY3, MARVELD1, NKX2-3, AREG, ITGA2B, TRIB1, ERG, GCH1, PDPK1, LRBA, ZNF761, SLC40A1, CASP4, EFNB2, ZSCAN20, MGMT, ZBTB35, HTR1F, P2RY1, CCND2,
XPNPEP2, KBTBD13, RNF168, NFE2L3, SRSF5, ARHGEF11, SELENOP, SHISAL1, TSPOAP1, EFR3B, DOK5, HBD, PDGFC, NATD1, RFX3, PRR29, PHLPP1, NCOA7, GUCY1B1, SLC2A3, TSPAN12, TRIM15, GALM, BRD1, ATP6V0A2,
SLC20A2, IER2, CD164, MDFI, TIAM1, IDS, WWP1, CD200, CD59, HIVEP3, CASP10, ZNF429, CSTPP1, LRCH3, SSH1, WNK1, INO80C, ERAP1, FUT8, ERCC6, ADCY6, HDAC4, FOXL1, KDM5A, ENTREP2,
KDM3B, GBP5, RAB15, PTPN5, YEATS2, ATP2B4, ZNF175, TXNIP, STAMBP, TEC, KRT8, KIT, WSB1, GPR85, PCDHB8, ZNF358, IFT172, DNM3, OBSL1, PBX3, ZNF136, WT1, RASGRP3, PTK7, HACD1,
SUSD1, ABHD3, FNIP1, PPP1R9B, STARD13, LSAMP, SAMSN1, STING1, SMIM3, METTL23, SLC27A2, BCL3, ZER1, NPPC, PDGFD, HOXB2, USP43, SVIL, ATP2C1, PRSS21, CCNJL, IFI35, ANGPT1, TACR1, ID1,
UBQLNL, NQO2, SORBS1, CSRNP2, WDR11, ISYNA1, GLI2, PRR5L, IGF2BP2, PRDM16, ANKRD33B, TRIM10, ANKRD50, GUCY1A1, RIC1, MARK2, APOL1, NFKBIZ, OPHN1, YES1, RRAS2, NCOR1, DNAJC6, HEXIM1, GBP4,
TNRC6C, ARSA, HELZ2, STK32B, ATP1A3, SOCS3, ASNS, PRKD2, UBE2F, CNST, FEV, MYH10, ELOVL6, SLC35D1, H2BW2, ANKRD37, TULP3, FAM13B, ZFP2, RAB9B, EMC10, MYLK4, CXXC5, PLEKHG3, MPRIP,
TINF2, FUBP1, RBMS2, RAB11FIP1, SORT1, S100Z, NRIP1, PRDX1, NKX3-1, TRIM68, SLC16A7, EPB41L5, PLEKHA5, TP53I3, KRT18, HIC1, TFDP2, PARP9, CD82, LRRC71, NECTIN3, WRNIP1, ZNF385A, ZC4H2, TIMELESS,
PYCR1, SH3RF1, IL33R, MRTFB, KIF13A, NFE2, TCF15, KIAA0040, CTTNBP2, ZNF496, STON2, TTC7B, PBLD, HOXB7, FLT1, FSCN1, MED20, KIF26A, MBOAT2, ARRDC3, ZNF304, TMEFF2, FTH1, STXBP6, CHFR,
BBS12, ITM2A, CRMP1, METAP1, PHLDA3, FXR2, ZMIZ1, SERTM2, RAB37, KIFC3, HOXB9, AURKC, DYTN, JAK3, SOCS1, ARMCX6, SALL1, TADA2A, IER3, HEYL, MARCKSL1, ABHD2, PPP1R16B, EXOC6B, SMARCA2,
ELL2, B4GALNT4, SLC12A7, RMDN3, GSE1, ADAT1, PIGH, HOXB8, SNX19, MAFA, TEP1, NUDT12, PDLIM1, CCDC69, NKD2, SPECC1L, MMP16, JAG2, CSF2RB, ZEB1, NLGN1, H3C13, MCRIP1, TTC23, ZNF511,
FBN1, FBXO3, NKAIN2, LONP1, SAMD14, RETREG3, CAVIN1, FAM117A, CRTAC1, MPPED2, IFIT3, E2F7, KDM3A, MEF2C, SLC20A1, BIRC3, IRX5, GAD1, AFDN, PPP1R13B, FGF6, ADIPOR2, ZNF823, ELOVL7, ZNF79,
FAM53C, HLA-E, PDGFA, PRPF38B, RNF144B, DNMT3B, LCA5, H2BC21, BRPF3, VPS26C, CSF1, IRGM, KHDRBS3, STAT3, FOXL2, PTK2, ZNF488, HOXB5, RAP2B, CD38, DUSP18, DOCK8, ZNF697, RUNX1, NLK,
TBX3, SMARCD1, DDAH2, TUBB4A, ZNF160, MIDEAS, ZNF738, ZNF521, BCL2L1, ALDH5A1, ETS2, TRIP6, IFI44, PHKA1, RNF144A, TNRC6B, GPR174, SPNS2, ZNF562, PLXNB2, HNRNPLL, DOLPP1, STK39, UBE2D2, COL6A1,
LIN28B, ZNF678, SH3PXD2B, LHFPL6, FREM1, PATZ1, KCNK5, PPFIBP1, MXD4, RIPK2, PLAGL1, FAM171A2, ICAM2, HMGN3, PRKCQ, CRYBA2, FDXR, CPA4, PRSS2, USP32, ARRDC4, ARID3B, SIK2, CPPED1, RTN1,
ALS2CL, PIP4K2A, CHD7, TRIM58, SEL1L3, AFAP1L2, EDARADD, SLC4A8, DUSP6, FSD1, HOXB6, AMN1, MLXIP, DCUN1D3, ATF6, RTKN, PARP14, TM4SF18, RAB38, HOXB3, TENT4A, PRRC2B, CA2, CTAGE8, JAK1,
MACROH2A1, BACC1, CCND3, WAC, ZNF117, ZMAT3, BAIAP2, SLC35G1, PPM1F, MOAP1, IRF7, MFHAS1, OAZ2, ADAMTS14, DRAM1, SLC9A7, MPDU1, ARHGEF5, MSI2, SEMA3A, PDXP, GJA1, NCR1, TPST2, PLEKHO2,
NPRL3, NAXD, FKBP9, TNF, CYTH1, PLCXD1, CNKSR2, TESPA1, NEK9, MAPK1, SUSD6, SESN3, IVD, GP1BA, PCDH9, CLIC5, CYP26B1, SPATS2, SLC12A6, ZNF45, PRKCA, EMID1, ATPAF1, CNKSR3, PRKG1,
WBP1L, WIPI1, BRD2, SH2D3C, TSPAN7, POGLUT2, EDIL3, KCTD20, CDKN2C, PELI1, DNMBP, GATA2, CD81, SOCS2, FUZ, ARHGEF12, ANXA2R, ZNF724, ZNF765, GJA5, FYN, PTGS2, SPINT2, SEMA7A, FARP2,
CASS4, ARHGAP44, LRP12, USP46, RFLNB, CRKL, COLEC11, CAVIN2, SMG6, GGCX, ALS2, ALDH1A1, CEMIP2, LRATD2, ITPRID2, MCF2L, STIM2, PIM2, STAM, TSPYL1, ZNF469, H2BC12, NFATC3, RHOH, ABCB1,
TNFSF10, ERC1, HLA-DRA, TECTA, HOXA5, F2RL1, CYP1B1, GALNT18, PLK2, ZNRF1, CSTF2T, P3H2, DNAJC18, BTBD3, MAML1, DPY19L2, WDR86, SYT12, FAM168B, EGFL7, PFKM, ATP10A, EHD2, RANBP9, HPSE2,
KIF13B, PSTPIP2, RAPGEF2, RHOBTB3, NTRK3, CTNNA1, ATP1B1, EGLN3, PPP6R3, PACS1, ZFP36L1, GGH, ZNF512B, FZD8, STAT5B, CHAC1, MEX3B, NBR1, TEAD4, RIPK1, TRIM5, CFLAR, AMOTL1, MYCN, GBP1,
SERPINB6, F2R, VOPP1, USP25, BACE1, JUP, USP15, NF1, BIN2, CDCP1, TLNRD1, RAD50, CD7, DLC1, GLYR1, PRDM11, RBM22, TMEM51, CD24, BMP2K, CHST11, SLC46A3, TXK, PPM1D, CDPF1,
DAPK1, HPGD, COL6A2, MARF1, CTCF, CLEC9A, CDC42BPB, ZNF543, ZFAND3, KLHL6, IL2RB, HLA-DRB1, BAX, MPP2, ATL1, LOC102724023, SAMD9L, LOXL1, LIFR, SEPTIN6, TAX1BP3, F11R, WASF1, USP6NL, TBC1D8B,
TBCEL, SDCBP, DEPP1, ASMTL, DYNLT5, ARHGEF16, MEIS2, WASF3, TET2, TFPI, OSBPL11, GADD45A, RAB2B, ERAP2, STXBP5, PTP4A3, TUBGCP5, C1RL, CBFA2T3, PRKD3, LPIN2, TMEM200A, OLFM1, LDB2, TNS2,
TNFRSF10D, ZBTB16, B4GALT6, DOP1A, CREB3L4, ZC3H12C, MTNAP1, CRISPLD1, TRAFD1, GP9, CCNE2, SV2A, IL3RA, TRIM8, FOXA2, HGSNAT, SMIM29, SGPP1, ARSD, FRMD4A, SH3BP4, ADAMTS3, CLSPN, RAI14, GSTM2,
IRF1, RCN1, SUSD3, SLC44A2, ZNF10, SETX, TP53, GIMAP2, CMPK2, DNAJC9, TRIM37, MAX, LRRC4B, NUP50, LPCAT3, GSTM4, NYNRIN, BTG3, MTMR9, NBDY, SDC2, ZIC2, SH2B3, PTEN, SEPTIN11,
SMPD1, SERPINH1, SGPL1, SESN1, CANT1, ZFPM1, AP3M2

Down-regulated or lower (636):
ABCB7 ABHD12B ABHD17C ABLIM1 ABTB3 ACACB ACKR2 ACOT9 ACSL5 ACTR3 ADA2 ADAMTSL4 ADAP1 ADCK2 ADGRA2 ADM ADRB2 AFF2 AGO4 AGPAT3 AGTPBP1 AGTRAP AHNAK AIFM1 AK2
AKT3 ALDH18A1 AMER1 ANKLE1 ANKRD28 ANKRD35 ANKRD44 ANXA6 APBB1IP APBB2 APMAP APOBEC3B ARHGAP17 ARHGAP26 ARHGAP30 ARHGEF18 ARHGEF25 ARHGEF40 ARID3A ARL11 ARV1 ASAH1 ASB13 ASCL2 ASPHD1
ASRGL1 ATG3 ATG7 ATP2B4 ATXN7L1 AXIN2 AZU1 B3GNT8 B4GALT5 BAIAP2L1 BARX1 BCL2A1 BCL2L11 BLVRA BMX BOLA2-SMG1P6 BSPRY BTK C19orf38 C1orf159 C1orf198 C8B CAB39L CACNA1H CACNA2D3
CAMK1D CAMKV CAPN2 CBX7 CCDC136 CCDC22 CCL23 CCNA1 CCNO CD163L1 CD1D CD4 CD48 CD93 CDK20 CDKN2A CDR2L CEACAM4 CEBPA CERCAM CES1 CFH CGNL1 CHCHD4 CHMP4B
CIB2 CISD3 CITED4 CLEC12A CLEC12B CLEC4G CLEC5A CLMB CLSTN1 CLU CMTM7 CNN2 CNTNAP4 COL22A1 COL9A2 COLQ CORO2A COX8C CPM CPVL CRACR2B CREB3L2 CSF3R CST7 CTSG
CTSS CUEDC1 CUL4A CUTC CYP46A1 CYP4V2 CYSLTR1 CYTH3 DCBLD2 DCSTAMP DDOST DENND1A DENND1C DENND2D DGKG DIP2C DIRAS1 DKC1 DLK1 DLX1 DNASE2 DNMT3A DOCK10 DPYSL2 DUSP16
DUSP2 DUSP3 DYNC1I2 DYSF DZANK1 DZIP1L E2F2 EARS2 EBF3 ECHDC2 ECI2 ECM1 EEF1AKMT3 EEPD1 ELANE ELOVL3 EMC1 EMD EMILIN2 EPAS1 EPHB4 EPOP EPOR ERLIN1 EVI2B
EVX1 EXD2 EXO5 F13A1 FAM135B FANCD2 FCER2 FCGRT FCN1 FCRLB FECH FNDC3B FOXD4L6 FOXN4 FOXO3B FRY FTO FUCA1 FUCA2 FUT4 FXYD2 FZD1 GABPB2 GALC GALNT2
GALNT6 GALP GAS7 GCA GCHFR GEMIN8 GJB2 GLCCI1 GLMN GLMP GLRX GLT8D1 GLUL GLYAT GM2A GMFG GNG7 GNPDA1 GOLGA8N GOLGA8R GOLM1 GPC1 GPR176 GPT2 GRAMD1B
GRAMD4 GREB1 GRK3 GRPEL1 GSAP GSTK1 GTF3A GTSF1 H3C7 HADH HADHA HCK HENMT1 HES4 HIP1 HNRNPC HOXA11 HS1BP3 HSD17B6 HSPA5 HSPE1 HTRA1 IDH1 IFT57 IGFBP7
IGSF10 IKZF1 IL10RB IL2RG IL32 IL6R IMPA2 INSM1 IPO5 IQSEC2 IRAG1 IRAK1 IRAK2 IRF5 IRS2 ISOC2 ITGAL ITM2C ITPKA ITSN1 IVNS1ABP JADE2 JAZF1 JUN KAZALD1
KAZN KCNE3 KCNQ1 KCTD7 KIF1C KIF21A KIF23 KIF3B KIF5C KIRREL2 KREMEN2 KTI12 LDAH LGALS12 LGALS3 LHX2 LIAS LMNA LMO1 LMO7 LONRF3 LPCAT1 LPXN LRMDA LRRC52
LSP1 LTAP1 LYST LYZ MACROD1 MAGED1 MALSU1 MAMLD1 MAN1C1 MAP3K15 MAP3K21 MAP4K1 MARCHF9 MBTPS1 MCM6 MCTP1 MCUB MDK MECR METAP1D MFSD2A MFSD6 MGAM MGAT4B MGAT5
MGLL MGST1 MGST3 MICOS13 MINAR1 MKKS MLC1 MLKL MLLT6 MMP28 MMP8 MNDA MPZ MRPL37 MRPL9 MRPS5 MRTO4 MS4A14 MSL3B MTA3 MTLN MVB12B MX2 MYB MYCL
MYLIP MYO10 MYO1F NACC2 NARS1 NCAM1 NCF2 NCR3LG1 NCS1 NDST1 NDUFB9 NEDD4L NEK3 NEO1 NFAM1 NHP2 NHSL1 NHSL2 NKG7 NLN NLRP7 NNT NOD1 NPDC1 NQO1
NR2F2 NRG2 NSD2 NT5DC3 NTPCR NWD1 NXPE3 NXPH4 NXT1 OAT OCRL OLFML2A OLFML2B OLIG1 OR9A4 ORAI2 OSBPL1A OTULINL P2RX7 P2RY8 P4HB PALM2AKAP2 PAPSS1 PARD6G PAX2
PBX4 PCOLCE2 PDE4B PDE8A PDYN PER3 PIK3AP1 PIMREG PIP4K2C PITPNC1 PITX1 PLA2G2C PLEK PLEKHH1 PLPPR2 PLXNC1 PODXL POFUT1 POU4F1 PPARGC1A PPFIBP2 PPIH PPP1R26 PPT1 PRAM1
PRDX4 PRKCSH PROK2 PRRT4 PRSS12 PRXL2B PTGER2 PTGER4 PXK PYGL QSOX1 RAB20 RAB27A RAB29 RAB32 RAB3IL1 RAB44 RAB5IF RAB7A RAB7B RAB9A RAI1 RAP1GAP2 RASA3 RASAL3
RASSF2 RASSF4 RCCD1 RCSD1 RETN RETREG1 RFX8 RGL4 RGS12 RHOBTB1 RHOU RIBC2 RIMKLB RIN1 RNF113A RNF145 RNLS ROS1 RPS6KA2 RRAGB RTL6 RUNX2 RXRA S100A11 S100A4
S100A8 S1PR3 S1PR4 SACK1F SATB2 SCD5 SCML1 SCN5A SCPEP1 SCRT2 SDC4 SDK1 SEMA3G SEPSECS SEPTIN10 SERPINB2 SETD7 SEZ6L2 SF3B6 SFMBT2 SH2D3C SH3BP5 SH3KBP1 SH3PXD2A SHANK1
SHOX2 SIGLEC10 SIGLEC6 SIGLEC9 SIRPA SIRPB1 SIRPD SIRT2 SLC17A9 SLC25A12 SLC25A43 SLC26A9 SLC28A3 SLC2A5 SLC2A9 SLC35E1 SLC37A2 SLC39A11 SLC41A2 SLC75A1 SLC7A8 SLC9A9 SLC9D1 SLCO3A1 SMPDL3A
SNN SNRPN SNTB1 SNUPN SNX18 SNX27 SORD SORL1 SOS1 SPATA12 SPINT1 SPNS3 SPON2 SPRYD7 SRGN SRRM3 ST6GALNAC3 STAC STX3 STXBP5L SULT1A1 SYK SYN2 SYNE3 TAFA3
TARS2 TBC1D14 TBC1D30 TBL1X TBXA2R TFAP4 TFB1M TFDP1 TGFA TGFBR3 TGIF1 THBD THEMIS2 TIMM44 TIMM50 TMCC3 TMEM183A TMEM229B TMEM231 TMEM254 TMEM255B TMEM266 TMEM38A TMEM42 TMEM63C
TMEM71 TMEM72 TMT1B TNFAIP2 TNFRSF1B TNN TNS3 TOMM7 TOP1MT TOX4 TP53INP2 TPST1 TRAF3IP3 TRERF1 TRIM14 TRIM9 TRPM4 TSHZ3 TSKU TSPAN14 TSPAN18 TSPO TTF2 TXN2 TXNDC15
UAP1L1 UBASH3B UBE2E3 UGDH UNC13B UNC5C UNC93B1 USP24 USP25 USP48 UTP25 VIT VLDLR WDSUB1 WIPF3 WNT6 WWC3 XK XYLB YPEL2 ZEB2 ZFHX3 ZFP69 ZFP90 ZFP92
ZMYND12 ZNF275 ZNF280D ZNF438 ZNF536 ZNF555 ZNF606 ZNF618 ZNF804A ZNG1B ZSCAN16
